Gene set: Binimetinib_Hs 766T
Species: Homo sapiens
Database: Harmonizome dataset Tahoe Therapeutics Tahoe 100M Perturbation Atlas
Description: Binimetinib perturbation in Hs 766T cell line (Tahoe Therapeutics)
Set type: drug perturbation
Association: gene-drug perturbation associations by differential expression of gene following drug perturbation
Measurement: gene expression by RNA-seq

Increased expression (100):
KRT17, IL1RAPL1, AHNAK, EPB41L1, ENO1, MBNL2, PARP14, FTH1, IFI44L, POTEF, MYOF, SULF1, AOPEP, SAMD9, KRT14, NCOA3, SEMA5A, TIMP3, ANXA1, FNDC3B, MYH9, NEK7, CALR, DDX60L, ABCA1,
EGFR, B2M, MX1, ZMYND8, ITGB8, CAMK1D, ADAR, CLU, TXNIP, IFI6, MXRA5, IFIT2, IFI44, PALLD, UBE2H, YBX1, IFITM1, AHNAK2, SAMHD1, NFATC2, UBC, DSG2, EHF, KLF5, B4GALT5,
SCD, MECOM, PLPP1, DPYSL3, KTN1, N4BP2L2, TXNRD1, LDHA, THBS1, MYL6, HSP90AB1, CAV1, RSAD2, HERC4, STAT1, CLDN1, TSC22D1, LMO4, KRT6A, IFIH1, HSPA5, RIGI, EEF2, EXOC6B, GBP2,
RNF213, DDX60, XPR1, PICALM, NCOR2, PTMA, SLC45A4, HERC6, PELI2, EIF4G3, HSP90B1, MX2, KRT5, PLCE1, HSP90AA1, PLEKHA4, TGM2, IFI27, DOK5, NFE2L1, TMSB4X, IFIT1, AUTS2, GPRC5B, SEMA3C

Decreased expression (100):
- NDRG1 (N-myc downstream regulated 1)
- CD55 (CD55 molecule (Cromer blood group))
- STC1 (stanniocalcin 1)
- MTSS1 (MTSS I-BAR domain containing 1)
- ITGA2 (integrin subunit alpha 2)
- GAPDH (glyceraldehyde-3-phosphate dehydrogenase)
- ST3GAL6 (ST3 beta-galactoside alpha-2,3-sialyltransferase 6)
- ITGA6 (integrin subunit alpha 6)
- TPT1 (tumor protein, translationally-controlled 1)
- PALM2AKAP2 (PALM2 and AKAP2 fusion)
- FLNB (filamin B)
- RICTOR (RPTOR independent companion of MTOR complex 2)
- CUL4B (cullin 4B)
- NAV2 (neuron navigator 2)
- RAI14 (retinoic acid induced 14)
- MT2A (metallothionein 2A)
- KCNMA1 (potassium calcium-activated channel subfamily M alpha 1)
- RPS6 (ribosomal protein S6)
- RPS21 (ribosomal protein S21)
- MYO10 (myosin X)
- RIN2 (Ras and Rab interactor 2)
- NAMPT (nicotinamide phosphoribosyltransferase)
- ADAMTS16 (ADAM metallopeptidase with thrombospondin type 1 motif 16)
- ASPH (aspartate beta-hydroxylase)
- HMGA2 (high mobility group AT-hook 2)
- RBM39 (RNA binding motif protein 39)
- LAMC2 (laminin subunit gamma 2)
- PODXL (podocalyxin like)
- EMP1 (epithelial membrane protein 1)
- DUSP6 (dual specificity phosphatase 6)
- KMT2E (lysine methyltransferase 2E (inactive))
- RPL11 (ribosomal protein L11)
- HIVEP3 (HIVEP zinc finger 3)
- MEF2A (myocyte enhancer factor 2A)
- ZEB1 (zinc finger E-box binding homeobox 1)
- MBNL1 (muscleblind like splicing regulator 1)
- MAP4K4 (mitogen-activated protein kinase kinase kinase kinase 4)
- PTK2 (protein tyrosine kinase 2)
- CDK6 (cyclin dependent kinase 6)
- RPS13 (ribosomal protein S13)
- TNFRSF10D (TNF receptor superfamily member 10d)
- SLC35F3 (solute carrier family 35 member F3)
- DCBLD2 (discoidin, CUB and LCCL domain containing 2)
- FOSL1 (FOS like 1, AP-1 transcription factor subunit)
- KDM7A (lysine demethylase 7A)
- BCAR3 (BCAR3 adaptor protein, NSP family member)
- SIPA1L3 (signal induced proliferation associated 1 like 3)
- CD59 (CD59 molecule (CD59 blood group))
- MACF1 (microtubule actin crosslinking factor 1)
- CAPRIN2 (caprin family member 2)
- PSD3 (pleckstrin and Sec7 domain containing 3)
- ARL6IP1 (ARL6 interacting reticulophagy regulator 1)
- RPL8 (ribosomal protein L8)
- CD44 (CD44 molecule (IN blood group))
- IRF2BP2 (interferon regulatory factor 2 binding protein 2)
- SEMA4B (semaphorin 4B)
- PPARG (peroxisome proliferator activated receptor gamma)
- KDM3A (lysine demethylase 3A)
- GNAS (GNAS complex locus)
- EFHD2 (EF-hand domain family member D2)
- TOP1 (DNA topoisomerase I)
- RTN4 (reticulon 4)
- TAF1D (TATA-box binding protein associated factor, RNA polymerase I subunit D)
- HSD17B2 (hydroxysteroid 17-beta dehydrogenase 2)
- NTSR1 (neurotensin receptor 1)
- GOLGA4 (golgin A4)
- ACER3 (alkaline ceramidase 3)
- UHRF2 (ubiquitin like with PHD and ring finger domains 2)
- DUSP4 (dual specificity phosphatase 4)
- SPAG9 (sperm associated antigen 9)
- RLF (RLF zinc finger)
- SLC5A3 (solute carrier family 5 member 3)
- RPS8 (ribosomal protein S8)
- TM4SF1 (transmembrane 4 L six family member 1)
- WSB1 (WD repeat and SOCS box containing 1)
- OSBPL6 (oxysterol binding protein like 6)
- ANLN (anillin, actin binding protein)
- OSBPL3 (oxysterol binding protein like 3)
- VDAC1 (voltage dependent anion channel 1)
- DOCK4 (dedicator of cytokinesis 4)
- CAPN2 (calpain 2)
- SLC25A37 (solute carrier family 25 member 37)
- RPS24 (ribosomal protein S24)
- RPL35A (ribosomal protein L35a)
- RASA3 (RAS p21 protein activator 3)
- RPL26 (ribosomal protein L26)
- LRRFIP1 (LRR binding FLII interacting protein 1)
- RPL28 (ribosomal protein L28)
- PDGFB (platelet derived growth factor subunit B)
- RPS25 (ribosomal protein S25)
- SLCO4A1 (solute carrier organic anion transporter family member 4A1)
- RABGEF1 (RAB guanine nucleotide exchange factor 1)
- MARCHF6 (membrane associated ring-CH-type finger 6)
- RPLP2 (ribosomal protein lateral stalk subunit P2)
- CDCP1 (CUB domain containing protein 1)
- ANTXR2 (ANTXR cell adhesion molecule 2)
- KIAA1217 (KIAA1217)
- ERGIC1 (endoplasmic reticulum-golgi intermediate compartment 1)
- OSMR (oncostatin M receptor)
- CDH11 (cadherin 11)
